NCOA2 KO MOUSE GSE41558 CREEDSID GENE 3047 UP
Mus musculus (genes given as human orthologs), ChEA3 benchmark signatures

Content: genes that go up after a single transcription factor is knocked out, knocked down or overexpressed (GEO study)

Genes (231):
ABRA, ACAA2, ACADM, ACADVL, ACO2, ACTA2, ADAMTS1, ALAS2, ALDH6A1, ALDOA, AMACR, AMD1, ANK1, ANO10, ASB11, ASB2, ATF3, ATP1A2, ATP5F1A, ATP5F1B, ATP5F1C, ATP5F1D, ATP5MC1, ATP5MC3, ATP5PB,
ATP5PO, B2M, BCKDHB, BDH1, BNIP3, BSG, BTG2, C1QBP, CASQ2, CCN2, CD36, CDC34, CHCHD10, CHCHD2, CKM, CKMT2, CLIC4, COQ7, COQ9, COX4I1, COX5A, COX5B, COX6A1, COX6A2, COX6B1,
COX6C, COX7A2, COX8BP, COXFA4, CRYAB, CS, CYB5A, CYC1, CYCS, DDIT4, DECR1, DES, DLAT, DLD, DNAJB4, DNAJC15, ECH1, ECHS1, ECI1, ECI2, EGLN1, EMC2, ENO3, EPHX2, ETFA,
ETFB, ETFDH, FABP3, FHL2, FHOD3, FSD2, FTH1, GAPDH, GLRX5, GOT1, GOT2, GPRASP3, GPX4, GRPEL1, GSTA4, GSTK1, GSTM1, GSTM2, H1-2, HADH, HADHA, HADHB, HIBADH, HJV, HK2,
HOPX, HSPB1, HSPB7, HSPD1, IDH2, IDH3A, IDH3G, IL15, IMMT, INPP5A, ISCA1, ISCU, KGD4, KLF9, KLHL7, KPNA2, LCLAT1, LDHB, LGALS1, LMOD2, LONP1, LPL, MAOB, MCRIP2, MDH1,
MDH2, MID1IP1, MPC1, MPC2, MRPL2, MRPL42, MT1A, MT2A, MTFP1, MYH6, MYL2, MYL3, MYOM1, MYZAP, NDRG2, NDRG4, NDUFA12, NDUFA13, NDUFA5, NDUFA6, NDUFA8, NDUFA9, NDUFB10, NDUFB11, NDUFB7,
NDUFB8, NDUFB9, NDUFS1, NDUFS2, NDUFS3, NDUFS7, NDUFV1, NDUFV2, NDUFV3, NFKBIA, NNT, NPPB, OGN, OTUD1, OXCT1, PACSIN2, PCBP1, PDHA1, PDHB, PICALM, PIGP, PIK3CD, PINK1, PKM, PLIN5,
PLN, POPDC2, PPTC7, PRDX1, PRDX3, PRXL2B, PSAP, PTGDS, PTTG1, RASL11B, RETREG1, RNF128, SAR1B, SDHB, SDHD, SERPINE1, SLC16A1, SLC25A11, SLC25A20, SLC25A3, SLC25A4, SLC25A5, SLC2A4, SLC38A2, SLMAP,
SOD2, SORD, STARD7, STK40, SUCLA2, SUCLG1, SUCLG2, TCAP, TECR, TGM2, THBS1, TIMM23, TMEM70, TNNC1, TNNI3, TNNT2, TPI1, TPM1, TUBA4A, TUBA8, TXNIP, UBC, UQCRB, UQCRC1, UQCRC2,
UQCRFS1, UQCRH, USP2, VDAC1, VDAC2, XIRP1
